Gene list: SB-334867
Species: Homo sapiens
Database: Enrichr library LINCS L1000 Chem Pert Consensus Sigs
Set type: genes differentially expressed after treatment with a drug or compound
Resource: https://maayanlab.cloud/sigcom-lincs/#/Download

Up-regulated or higher (245):
CASQ2, IMPDH2, SST, MUC5B, SPRY1, DTX4, AP1M2, EPS8L2, SMYD2, ABHD2, CD8A, CD69, TNNT3, ANPEP, FASTKD5, TNNC1, MPP1, CDC20, AKAP7, TFF3, MSRB2, ALDH1A3, ZEB2, ADAM28, FLNC,
ENO3, PLCXD1, CSRP3, ZNF22, UBE3C, KLK7, LRIG1, CHI3L1, KLK5, WT1, KRT81, SLC11A2, NECTIN3, BAG2, MYRF, COL4A2, NKG7, SCGB2A1, CA12, RGS2, NDP, MAGEA6, ARPP19, BECN1, CRYAB,
KLHL41, ADAM19, RARRES1, MAP3K8, ALDH1A1, ID2, MAMLD1, ELF3, SPON1, HMGB3, RASGRP1, NAT1, CDC42EP3, INPPL1, TCTA, ADA, CCN2, BIN1, TSC22D1, HPGD, TTC39A, MCM2, VTCN1, MYH2, SORBS2,
TCEAL1, NNT, LIF, CHRNA1, RTN2, SLN, PDZK1, FGF13, S100A9, MAGEA12, ADAMTS5, ZBTB18, TNNC2, UGT2B17, AGT, GZMB, ACTN2, TFRC, KLK6, INHBB, SMPX, TNNT1, COX16, PDE4DIP, ITPRID2,
MUC16, MYL1, CD82, SLC4A4, SLC67A1, SPATS2L, TYMS, PROM1, LCN2, SETBP1, SLC75A1, KRT14, SLC27A2, ACSL5, NTS, ZNF318, BAALC, GRAMD4, AKR1C1, ALCAM, POLE2, RHOBTB3, TTN, CHST2, AMIGO2,
GABRE, ATP1B1, PUF60, ATP2A1, CLIP3, MYH3, TLR4, DCK, GLUL, HSD17B2, DES, GATA6, KRT6A, OXTR, RHOH, CAP2, DOK5, SLC38A1, OTUB1, LGALS8, MAPK6, BPIFA1, RBPMS, MYL6B, TXN,
UFL1, PCLAF, PDLIM1, SLPI, SUB1, HMGCS2, CDKN2A, SCGB1D2, CD14, SERPINA1, KLK10, IMPA2, IL17RB, MYL2, ACTA1, KRT23, SERHL2, TPM3, PLEKHB1, DHRS1, TFPI, MCTP2, PRC1, PTPRN2, LAT2,
EML3, PFKP, TSPAN1, MYOZ1, CEACAM1, RESF1, APLP2, GPAA1, SASH1, FZD6, KLK11, KCNJ2, PRKCH, TNNI1, S100A14, S100P, CAPRIN2, IFT25, HOXB2, APOD, NFATC3, PKP2, IL32, TMPRSS3, MB,
SELENBP1, GCNT3, PDLIM5, TP53BP2, TNNI2, AKR1C3, S100A8, PGGHG, PFN2, ACTC1, CALML5, FBXL12, PDLIM3, S100A12, SNTB1, YWHAE, GABRP, PRUNE1, PLK1, CEP57, MYBPC2, NT5E, CPD, MAGEA3, RAMP1,
TMEM14A, CKM, CD200, PERP, NR1H2, CAPN2, STK26, UGT2B28, STUB1, TPM2, NXT2, DLGAP5, GATM, HDC, LGR5, HOPX, AKR1C2, ZBED2, ANKRD49, ADAMDEC1

Down-regulated or lower (247):
ABCC1, ACACB, ACAT2, ADCY1, ADD3, ADGRG6, ADH5, ADIRF, AEBP1, AHNAK, ALOX5, ANXA6, AQP3, AREG, ARL1, ARMCX3, ARNT2, ASPN, ATF3, ATP1B3, AUTS2, AVPI1, BAG3, BAX, BCAS2,
BDH2, BEX3, BEX4, BFAR, BHMT, BRD2, BST2, CASP2, CBFB, CCDC47, CCNH, CD40, CD52, CFD, CHD1, CHIC2, CLEC3B, CNIH4, COCH, COL10A1, COMP, CPE, CREM, CRISPLD2, CSRP1,
CTNNB1, CXCL14, CXCL9, CYB561, CYCS, CYP1B1, DACH1, DCT, DDIT3, DDIT4, DLX2, DNAJA1, DNAJB1, DNAJC1, DNAJC12, DUSP8, DYNLL1, EGF, EIF5A, EIF5B, ETF1, EZR, FAM13A, FAM13B, FBP1,
FBXO11, FBXW12, FCN3, FGL2, FN1, FRZB, G0S2, G3BP1, GAL, GAR1, GBE1, GFOD1, GLTP, GMFG, GNAS, GPN3, HAT1, HERPUD1, HIRA, HK2, HLA-B, HLA-C, HLA-DPA1, HLA-E, HLA-F,
HMOX1, HNRNPK, HSPA1A, HSPA6, ICAM2, ID1, ID3, IER5, IFI27, IFRD1, IFT27, IGFBP5, IL6ST, IL7R, ISCU, ISYNA1, ITGBL1, JMJD6, KDM3A, KLF2, KLF6, KLHL24, KLHL9, KRT13, L1CAM,
LAPTM4A, LPP, LRRFIP1, LSM6, LTA4H, LTB, MAL, MAPKAPK5, MBNL2, MCL1, MECOM, MFAP2, MGP, MKNK2, MMP1, MMP12, MOK, MOXD1, MRPS2, MXRA5, MYBL1, MYH10, NANS, NDEL1, NECAP2,
NELL1, NQO2, NRN1, NTRK2, OGFOD1, OLFM1, ORC6, OSER1, PCDH9, PDE9A, PER1, PHF20, PHKG2, PITPNB, POGLUT1, PPP1R15A, PRKACB, PRKAR2B, PRPF4, PSMB9, PTCH1, PVALB, PWP1, RAB5IF, RAD23B,
RAP1B, REXO2, RGCC, RGS5, RHOB, RNF167, RNH1, ROBO1, RPS26, RPS4Y1, SAT1, SCUBE2, SDC1, SEC62, SELPLG, SEMA6A, SERINC5, SERPINB9, SFPQ, SIDT2, SLC2A10, SLC35E3, SLCO3A1, SNRPF, SPARC,
SPECC1L, SRGN, SRPRA, SRSF3, STAT1, STK10, STOM, SYT1, TACSTD2, TAF9, TAP1, TBC1D15, TCEAL9, TENT5C, THBS1, THBS2, TIMP3, TIPARP, TMEM204, TMEM45A, TMT1A, TOP1, TRIM2, TSC22D2, TSPYL1,
TSPYL5, TUBA1A, TUBB6, TUFT1, TYROBP, U2AF1, UAP1, UBE2D3, UCHL1, UNG, VAMP8, VCAM1, VPS37B, WAPL, WASHC4, WDR45, YPEL5, ZFAND5, ZMYND8, ZNF160, ZNF721, ZW10
